Gene list: LJP006 A375 24H-XMD-1150-10
Species: Homo sapiens
Database: Enrichr library LINCS L1000 Chem Pert
Set type: genes differentially expressed after treatment with a drug or compound
Resource: https://clue.io/

Up-regulated or higher (92):
- NR3C1 (nuclear receptor subfamily 3 group C member 1)
- H3C10 (H3 clustered histone 10)
- EDN1 (endothelin 1)
- ROBO1 (roundabout guidance receptor 1)
- BMP4 (bone morphogenetic protein 4)
- CXCR4 (C-X-C motif chemokine receptor 4)
- CLU (clusterin)
- ACKR3 (atypical chemokine receptor 3)
- SLPI (secretory leukocyte peptidase inhibitor)
- MSMO1 (methylsterol monooxygenase 1)
- MATN2 (matrilin 2)
- RAPGEF2 (Rap guanine nucleotide exchange factor 2)
- QPRT (quinolinate phosphoribosyltransferase)
- C5AR1 (complement C5a receptor 1)
- CD24 (CD24 molecule)
- CHST15 (carbohydrate sulfotransferase 15)
- DDX17 (DEAD-box helicase 17)
- MAN1A1 (mannosidase alpha class 1A member 1)
- IFI6 (interferon alpha inducible protein 6)
- ADIRF (adipogenesis regulatory factor)
- IFI44L (interferon induced protein 44 like)
- NID2 (nidogen 2)
- SCNN1A (sodium channel epithelial 1 subunit alpha)
- PF4 (platelet factor 4)
- RRAD (RRAD, Ras related glycolysis inhibitor and calcium channel regulator)
- SERPINE1 (serpin family E member 1)
- ATP2A3 (ATPase sarcoplasmic/endoplasmic reticulum Ca2+ transporting 3)
- HSPB8 (heat shock protein family B (small) member 8)
- LAMC2 (laminin subunit gamma 2)
- PLAGL1 (PLAG1 like zinc finger 1)
- MAP3K8 (mitogen-activated protein kinase kinase kinase 8)
- CYFIP2 (cytoplasmic FMR1 interacting protein 2)
- GREM1 (gremlin 1, DAN family BMP antagonist)
- ID4 (inhibitor of DNA binding 4)
- ADM (adrenomedullin)
- PEG10 (paternally expressed 10)
- KAZN (kazrin, periplakin interacting protein)
- PLPP3 (phospholipid phosphatase 3)
- GPER1 (G protein-coupled estrogen receptor 1)
- TFF3 (trefoil factor 3)
- PTGS1 (prostaglandin-endoperoxide synthase 1)
- SSBP2 (single stranded DNA binding protein 2)
- C2CD2 (C2 calcium dependent domain containing 2)
- ALDH2 (aldehyde dehydrogenase 2 family member)
- AKR1C2 (aldo-keto reductase family 1 member C2)
- ATF3 (activating transcription factor 3)
- ZFP36 (ZFP36 zinc finger CCCH-type)
- DENND2D (DENN domain containing 2D)
- IFITM1 (interferon induced transmembrane protein 1)
- INSIG1 (insulin induced gene 1)
- SPON1 (spondin 1)
- HBB (hemoglobin subunit beta)
- ITPR3 (inositol 1,4,5-trisphosphate receptor type 3)
- PCDH9 (protocadherin 9)
- SST (somatostatin)
- HERC6 (HECT and RLD domain containing E3 ubiquitin protein ligase family member 6)
- DSP (desmoplakin)
- AKR1C1 (aldo-keto reductase family 1 member C1)
- ELF3 (E74 like ETS transcription factor 3)
- UCHL1 (ubiquitin C-terminal hydrolase L1)
- SFN (stratifin)
- HMOX1 (heme oxygenase 1)
- PSAP (prosaposin)
- ABHD4 (abhydrolase domain containing 4, N-acyl phospholipase B)
- IKZF1 (IKAROS family zinc finger 1)
- TPD52L1 (TPD52 like 1)
- CDH1 (cadherin 1)
- H2AC6 (H2A clustered histone 6)
- EPHX1 (epoxide hydrolase 1)
- CDKN1C (cyclin dependent kinase inhibitor 1C)
- OPN3 (opsin 3)
- SESN1 (sestrin 1)
- STAT1 (signal transducer and activator of transcription 1)
- DHRS2 (dehydrogenase/reductase 2)
- GPX3 (glutathione peroxidase 3)
- FOLR1 (folate receptor alpha)
- FOSB (FosB proto-oncogene, AP-1 transcription factor subunit)
- G0S2 (G0/G1 switch 2)
- PGD (phosphogluconate dehydrogenase)
- SERPINB9 (serpin family B member 9)
- SPP1 (secreted phosphoprotein 1)
- EZR (ezrin)
- DHCR7 (7-dehydrocholesterol reductase)
- SIRT3 (sirtuin 3)
- SLC2A1 (solute carrier family 2 member 1)
- ORM1 (orosomucoid 1)
- GNPTAB (N-acetylglucosamine-1-phosphate transferase subunits alpha and beta)
- CLIC3 (CLIC family member 3)
- LPIN1 (lipin 1)
- PAX8 (paired box 8)
- USP6NL (USP6 N-terminal like)
- IFI30 (IFI30 lysosomal thiol reductase)

Down-regulated or lower (53):
- HOXC6 (homeobox C6)
- KIF20A (kinesin family member 20A)
- POSTN (periostin)
- APOD (apolipoprotein D)
- SORBS3 (sorbin and SH3 domain containing 3)
- RGS5 (regulator of G protein signaling 5)
- HSD17B11 (hydroxysteroid 17-beta dehydrogenase 11)
- PSMB9 (proteasome 20S subunit beta 9)
- CHIC2 (cysteine rich hydrophobic domain 2)
- IGFBP7 (insulin like growth factor binding protein 7)
- JADE2 (jade family PHD finger 2)
- TRIM14 (tripartite motif containing 14)
- PYCR1 (pyrroline-5-carboxylate reductase 1)
- SERPINA3 (serpin family A member 3)
- TCF7L2 (transcription factor 7 like 2)
- ARHGDIB (Rho GDP dissociation inhibitor beta)
- PTPRZ1 (protein tyrosine phosphatase receptor type Z1)
- KLF9 (KLF transcription factor 9)
- IRS2 (insulin receptor substrate 2)
- EMP1 (epithelial membrane protein 1)
- NPDC1 (neural proliferation, differentiation and control 1)
- EXOSC4 (exosome component 4)
- HLA-DRA (major histocompatibility complex, class II, DR alpha)
- PDLIM5 (PDZ and LIM domain 5)
- HLA-DPA1 (major histocompatibility complex, class II, DP alpha 1)
- PLAC8 (placenta associated 8)
- PLAT (plasminogen activator, tissue type)
- RRM2 (ribonucleotide reductase regulatory subunit M2)
- HLA-DPB1 (major histocompatibility complex, class II, DP beta 1)
- PODXL (podocalyxin like)
- BEX1 (brain expressed X-linked 1)
- CCNB2 (cyclin B2)
- IGFBP2 (insulin like growth factor binding protein 2)
- REXO2 (RNA exonuclease 2)
- PSMB8 (proteasome 20S subunit beta 8)
- EHF (ETS homologous factor)
- RFC3 (replication factor C subunit 3)
- GOLM1 (golgi membrane protein 1)
- KCNG1 (potassium voltage-gated channel modifier subfamily G member 1)
- CD74 (CD74 molecule)
- NFATC3 (nuclear factor of activated T cells 3)
- SRSF7 (serine and arginine rich splicing factor 7)
- IFITM3 (interferon induced transmembrane protein 3)
- NUP85 (nucleoporin 85)
- NES (nestin)
- ALDH1A3 (aldehyde dehydrogenase 1 family member A3)
- TCFL5 (transcription factor like 5)
- MAFF (MAF bZIP transcription factor F)
- NUSAP1 (nucleolar and spindle associated protein 1)
- ANXA1 (annexin A1)
- SFRP1 (secreted frizzled related protein 1)
- ZDHHC6 (zDHHC palmitoyltransferase 6)
- CENPN (centromere protein N)
